Organism: Homo sapiens
Source: Enrichr library LINCS L1000 Chem Pert
Set type: genes differentially expressed after treatment with a drug or compound
Resource: https://clue.io/

Up-regulated or higher (62):
- AASS (aminoadipate-semialdehyde synthase)
- ANO10 (anoctamin 10)
- ASAP2 (ArfGAP with SH3 domain, ankyrin repeat and PH domain 2)
- ATP2C1 (ATPase secretory pathway Ca2+ transporting 1)
- CCDC91 (coiled-coil domain containing 91)
- CCL2 (C-C motif chemokine ligand 2)
- CCL5 (C-C motif chemokine ligand 5)
- CDC14A (cell division cycle 14A)
- CNOT3 (CCR4-NOT transcription complex subunit 3)
- CNOT8 (CCR4-NOT transcription complex subunit 8)
- CORO1A (coronin 1A)
- DNAH3 (dynein axonemal heavy chain 3)
- DNMT1 (DNA methyltransferase 1)
- DNPH1 (2'-deoxynucleoside 5'-phosphate N-hydrolase 1)
- DOCK6 (dedicator of cytokinesis 6)
- DPY19L2P2 (DPY19L2 pseudogene 2)
- DTNA (dystrobrevin alpha)
- EHMT1 (euchromatic histone lysine methyltransferase 1)
- GATA2 (GATA binding protein 2)
- H2BC8 (H2B clustered histone 8)
- HAVCR1 (hepatitis A virus cellular receptor 1)
- IFI44L (interferon induced protein 44 like)
- IGFALS (insulin like growth factor binding protein acid labile subunit)
- IGHM (immunoglobulin heavy constant mu)
- IL13RA1 (interleukin 13 receptor subunit alpha 1)
- IL22RA1 (interleukin 22 receptor subunit alpha 1)
- IL6ST (interleukin 6 cytokine family signal transducer)
- INPP5B (inositol polyphosphate-5-phosphatase B)
- ITGB1BP1 (integrin subunit beta 1 binding protein 1)
- KCND2 (potassium voltage-gated channel subfamily D member 2)
- KLHL35 (kelch like family member 35)
- KLHL9 (kelch like family member 9)
- KNOP1 (lysine rich nucleolar protein 1)
- MAGOHB (mago homolog B, exon junction complex subunit)
- MAP2K3 (mitogen-activated protein kinase kinase 3)
- MARS1 (methionyl-tRNA synthetase 1)
- NOS2 (nitric oxide synthase 2)
- NRP2 (neuropilin 2)
- NTRK2 (neurotrophic receptor tyrosine kinase 2)
- PPP1R14B (protein phosphatase 1 regulatory inhibitor subunit 14B)
- PRX (periaxin)
- PTGDR (prostaglandin D2 receptor)
- RFX1 (regulatory factor X1)
- RREB1 (ras responsive element binding protein 1)
- RTN3 (reticulon 3)
- SFRP1 (secreted frizzled related protein 1)
- SLC29A1 (solute carrier family 29 member 1 (Augustine blood group))
- SLC38A7 (solute carrier family 38 member 7)
- SPINK2 (serine peptidase inhibitor Kazal type 2)
- SRC (SRC proto-oncogene, non-receptor tyrosine kinase)
- TM4SF1 (transmembrane 4 L six family member 1)
- WASHC3 (WASH complex subunit 3)
- WNT6 (Wnt family member 6)
- XK (X-linked Kx blood group antigen, Kell and VPS13A binding protein)
- ZNF329 (zinc finger protein 329)
- ZNF586 (zinc finger protein 586)
- ZNF783 (zinc finger protein 783)
- ZNF79 (zinc finger protein 79)
- ZNF821 (zinc finger protein 821)
- ZNHIT2 (zinc finger HIT-type containing 2)
- ZNHIT3 (zinc finger HIT-type containing 3)
- ZNHIT6 (zinc finger HIT-type containing 6)

Down-regulated or lower (28):
- ACVR2B (activin A receptor type 2B)
- AHNAK (AHNAK nucleoprotein)
- ALDH3B1 (aldehyde dehydrogenase 3 family member B1)
- APEH (acylaminoacyl-peptide hydrolase)
- ARL2BP (ARF like GTPase 2 binding protein)
- ASGR2 (asialoglycoprotein receptor 2)
- ATF7IP (activating transcription factor 7 interacting protein)
- ATG3 (autophagy related 3)
- ATXN7L1 (ataxin 7 like 1)
- CAPNS1 (calpain small subunit 1)
- CAPRIN1 (cell cycle associated protein 1)
- CAPZB (capping actin protein of muscle Z-line subunit beta)
- CD320 (CD320 molecule)
- CENPM (centromere protein M)
- CENPS (centromere protein S)
- CIB2 (calcium and integrin binding family member 2)
- DNAJC22 (DnaJ heat shock protein family (Hsp40) member C22)
- DNAJC4 (DnaJ heat shock protein family (Hsp40) member C4)
- DPY19L4 (dpy-19 like 4)
- GAR1 (GAR1 ribonucleoprotein)
- GATA3 (GATA binding protein 3)
- HADHA (hydroxyacyl-CoA dehydrogenase trifunctional multienzyme complex subunit alpha)
- HCG4B (HLA complex group 4B)
- LANCL1 (LanC like glutathione S-transferase 1)
- NOP14-AS1 (NOP14 antisense RNA 1)
- PHGDH (phosphoglycerate dehydrogenase)
- TPGS2 (tubulin polyglutamylase complex subunit 2)
- UTP25 (UTP25 small subunit processome component)

Set: CPC020 HA1E 6H-BRD-K45878950-10.0
